Gene set: Effect Bmal1 Pre-Natal Time-Series GSE70499 1
Species: Mus musculus
Database: Enrichr library RNAseq Automatic GEO Signatures Mouse
Study: GSE70499
Set type: genes differentially expressed between conditions of a GEO RNA-seq study

Up-regulated or higher (250):
1700010I14Rik Abca8b Acad8 Acot6 Adam11 Agxt Agxt2 Akr1a1 Amy1 Ankrd23 Ankrd39 Ano10 Apmap Apof Apoh Arhgap18 Arhgap10 Armc9 Asgr1 Asic1 Atp11a B330016D10Rik BC029722 Bex4 C2cd2
Ca5b Capn3 Cbln3 Ccdc162 Ccn4 Ccni Cd81 Cd9 Cdcp1 Cdk6 Cdkn1a Cdx4 Ceacam2 Chic1 Chrm3 Cib2 Clpx Cnnm1 Col4a5 Commd7 Cops6 Coq8a Corin Cox7a2l Cp
Cpq Cry1 Crym Cryz Csrp3 Ctf1 Ctsl Cyp2c29 Cyp2c55 Cyp3a59 Cyp4a31 Dcaf12l1 Dcdc2a Defb1 Dhx32 Dnaja4 Dnajc7 Dnmt3b Dph6 Dtx4 Eef1a1 Ei24 Elp4 Eva1c Fam13b
Fam151b Fam222a Fars2 Fbxo44 Fbxo6 Fcamr Fmnl2 Frat1 Fuca1 Gas7 Gfer Gm379 Gm5148 Gm8956 Gm9843 Gramd1b Grk5 Gstm2 Gstm3 Gstm6 Gstm7 Gyg1 Hebp2 Hectd2 Hgd
Hmox2 Hrk Htatip2 Insig2 Iqck Itih3 Klhl22 Kynu Lcmt2 Ldha Leprotl1 Limch1 Lipc Lmo2 Lmo4 Loxl4 Lpl Lrrc51 Lrtm1 Lsm11 Mad2l2 Magee1 Magix Map3k15 Gckr
Mcu Med12l Metap1d Mgat5 Mical2 Mmp9 Mpeg1 Mpped2 Mpzl1 Mreg Mrgprb11-ps Mtnr1a Nat10 Naxd Ncald Nckap5 Ndrg1 Neu3 Nmral1 Npas2 Npnt Cnp Nt5m Ntpcr Ntrk2
Oat Osbpl11 Parva Pde7b Pdgfc Pdss2 Phospho1 Pid1 Pigu Pkhd1 Plppr1 Pls1 Pmm1 Pnrc1 Ppil6 Ppm1h Prkn Proser2 Pxmp4 Rad54b Raet1d Raet1e Rdh7 Rfc5 Rfx4
Rfxank Rnd1 Rnf144a Rnf149 Rorc Rpa1 Rpl14 Rpl28 Rpl28-ps1 Rpl3 Rpl36 Rpl6 Rpl7a Rpl8 Rpl9 Rps10 Rps11 Rps13-ps1 Rps8 Rps9 Scamp5 Sdc2 Selenoh Septin11 Serpina7
Sftpd Sgk1 Sgpl1 Slc17a1 Slc1a4 Slc22a15 Slc25a21 Slc34a2 Slc49a4 Slc60a2-ps2 Smagp Smo Smpd2 Snx24 Sowahb Sox4 Sox9 Spink5 Spon2 Spring1 Src Srcin1 Srgap3 Stom Stx1b
Sugct Sult1e1 Tab2 Tafa5 Tc2n Tecpr2 Tmc5 Tmem218 Tmie Top1mt Tox2 Trmt9b Tspyl4 Ttll13 Tuba8 Ube2e2 Ubxn1 Ubxn8 Vmac Washc2 Wdr91 Zcwpw1 Zfp618 Zfp622 Zfp839

Down-regulated or lower (250):
Crybg2 Arap3 Crygn Arhgef16 Arrb2 Uox Acacb Tbc1d30 Rap2a Susd1 Aacs H2-Q6 Alpk1 Insig1 Smim22 Ccdc24 Dct Osbpl3 Rasgrp2 Rogdi Dnaaf9 Ten1 Zfp248 Tns3 Ces1d
Add3 Blnk Pgap1 Hcls1 Hspa12a Nr1d2 Adap2 Ank3 Prss8 Saa4 Ak4 Gsta2 Praf2 Slc16a11 Pdzk1ip1 Sox17 Csrp2 Acap1 Mterf2 Ahi1 Tcirg1 Colgalt2 Tlcd2 Tgm1 Chdh
Nrep Fam47e Hes6 Nrp2 Elovl6 Serpina4-ps1 Nab2 Adrb3 Ptgr1 Eif4ebp1 Perp Vcam1 Smyd1 Asap3 Rps13 Unc13b Mme Acsm5 Reep5 Nap1l3 Oxct1 Aldh3a2 Gm8941 Enho Mcm10
Bach1 Disp2 Cox7a1 Gm44245 Gpx7 Caln1 Rnf186 Tctn3 Cyp2a5 D130043K22Rik Cyp2d41-ps As3mt Cys1 Acaa1b Birc3 C1s1 Lipg Ahnak Abcd3 Slco3a1 Tiam2 Tnfaip8l3 Adgrg2 Il10rb Adamtsl5
Syne3 Ttc39a Kcnk10 Atg16l2 GM13225 Acox1 Kbtbd11 Jam3 Naip2 Tpm2 Zdhhc2 Rab3il1 Cd207 Prnp Arhgef39 Cyp2d40 Ldaf1 Maff Cdkl2 Syne4 Golm2 Gstt2 Gpc1 Bmp4 Tlcd1
Epb41l2 Homer2 Wfdc2 Slc29a3 Gpam Kyat1 Prodh2 Rundc3b Timp3 B4galt5 Nlrc5 Abcc5 Sytl1 Plce1 Gsta4 Marcksl1 Ak2 Abi3bp Hspb1 Il17rb Dnah7b Osbpl5 Tiam1 AC152063.15 Olfml1
Pcyt2 Tmc7 Rab23 Gapdh Emp2 Dio1 Trim47 Tnfrsf19 Icosl Tnfsf10 Me1 Ugt1a10 Ddt Ces1b mt-Nd3 Smim1 Bco1 Nrg4 Bdnf Slc47a1 S1pr5 Clec2h Serpine2 Aldoc Kalrn
Cxcl1 Suclg2 Capn10 Serpinb8 Thrsp Pou2af2 Ptgis H2-Q7 Cxcl12 Slc1a5 Cyp2d37-ps Azin2 Sh2d4a Gsta1 Bag2 Upp1 Sspn Slc2a2 Hmcn1 Pheta1 Tmem237 Nat8 Adamts10 Rrm2 Aqp4
Apol9b Vegfa Reck Prex2 Ccnd2 Gpat3 H2-K1 Cyp2d34 Casp7 Ppl Abhd6 Kyat3 Ces1e Alb Phf19 Tnnc1 Dact1 Gm8893 Tmem51 Slc16a13 Paqr7 Gbp8 Zfp982 Ugt1a9 Ppp1r1b
Slc10a2 Spsb4 Arhgap4 Cep162 Gys2 Sri Slc17a2 Zap70 Gda Slc2a5 Ipmk Galk1 Fmn1 Orm3 Fgf1 Abca9 Rcan2 H2-Q5 Tlr1 Eif4e3 Rps13-ps2 Proca1 Col27a1 Hunk G6pdx
